estradiol
Homo sapiens, DSigDB

Evidence: expression signature from Connectivity Map microarrays

Up in HL60 cells (20):
CALU, CCNG2, CD46, COPA, DDX3X, DNAJB9, HSPA13, LMAN1, MCL1, MCM4, MT1F, MT1G, MT1X, MT2A, NXT2, PRKAR1A, RPS11, TMED2, TRAM1, UBXN4

Up in MCF7 cells (4):
CXCL12, EGR3, MYBL1, RET

Down in PC3 cells (15):
CCNE2, DDX3X, EML4, FCF1, GLUL, PHTF2, PTBP3, SCAMP1, SKP2, SPAG9, SPTLC1, THBS1, TMED2, UBA6, UBE2G2

Up in PC3 cells (3):
- ATF3 (activating transcription factor 3)
- HIRA (histone cell cycle regulator)
- KHSRP (KH-type splicing regulatory protein)

Up in ssMCF7 cells (4):
EGR3 RET PDZK1 MYBL1
